RDH11
Homo sapiens, Harmonizome dataset LINCS L1000 CMAP CRISPR Knockout Consensus Signatures

retinol dehydrogenase 11 (all-trans/9-cis/11-cis). The protein encoded by this gene is an NADPH-dependent retinal reductase and a short-chain dehydrogenase/reductase. The encoded protein has no steroid dehydrogenase activity. [provided by RefSeq, Nov 2011] (NCBI Entrez Gene Database, 51109)

Link: https://ncbi.nlm.nih.gov/gene/51109
Set type: gene perturbation
Association: gene-gene associations by differential expression of gene A following perturbation of gene B
Measurement: gene expression by L1000 assay

Increased expression (250):
CXCL8, SLPI, CSTA, GPRC5A, S100A9, S100A8, LTF, ANXA3, ATF3, VAMP8, CRYAB, MAL, F3, PROM1, ALOX5AP, EGR1, ACKR3, ANXA1, S100P, SIK1, TNFSF10, KRT15, MBD2, GATA3, TPPP3,
CD14, DHRS9, GNAS, TXN, TPM4, CEACAM6, ELF1, SNX11, MEF2C, KRT23, MIR22HG, TMEM100, LAMP3, S100A2, CNTN1, ST6GAL1, HSPB8, PMAIP1, KLF6, GAPDH, ME2, SLC2A3, CDC42, TNFAIP3, KRT13,
LMO2, RGCC, CXADR, BAMBI, IL6ST, HOPX, PLLP, TACSTD2, SPRR3, GPX3, HSPA1A, DEFB1, CPM, CASP7, ARHGEF6, PTGES, NRN1, ZBED2, EMP1, TNC, HACD3, HBEGF, RPL39L, COX17, GSTP1,
UPK1B, LGALS13, KRT17, THBS4, CTSC, RPA3, CYP4B1, CHMP5, S100A10, KRT7, LIMCH1, SPRR1B, FAM107A, STOM, S100A11, KRT14, CDC42SE1, IFI44L, CRIP1, KRT19, DMD, TRIM29, FN1, WASL, TNIP1,
MX1, ID3, GOLM1, KLK11, DDX21, VSIG4, UBE2B, CLCA4, CAMK2N1, PITX1, ISG20, SH3BGR, ANXA2P2, CYP1A1, DCBLD2, HSPA5, PALLD, DDIT3, TARBP1, FABP5, GMFG, TCIM, IDI1, TMBIM1, ARHGDIB,
MRPL33, COQ10B, DNAJB9, RAB9A, TFPI2, B3GNT2, IL1RN, MICB, CFAP20, SLC31A2, COCH, KLK10, MGLL, PPL, HSPB1, FCGBP, PFKFB3, GPSM3, CAPZA2, BASP1, RCAN1, AP1S1, S100A14, CA2, SGK1,
TNNT1, G0S2, LRRFIP1, NDUFB3, BTG3, KLF9, KCNJ15, CD74, CIAO2B, BCL3, PI3, BPIFA1, ELL2, RRAD, MKNK2, CLIC5, UGCG, NME5, ELOB, CDA, KLK6, IFIT1, FXYD3, ISG15, EFEMP1,
HEY1, XIC, SELENOT, NFE2L2, MYO6, CXCL2, YWHAB, COX5A, IL1R2, TMEM243, ADI1, CLTB, MECOM, THSD7A, ARL6IP5, CHP1, CTSS, HIGD1A, MT1X, IL1B, SERPINB1, COX6B1, MCAM, ZNF281, CSNK1E,
CD53, PMP2, AQP4, COX7A1, KRT6A, ARPC2, SCEL, CCNA2, NAMPT, ENTPD3, PSCA, KLF7, GLTP, MAFF, MAP1LC3B, SGCE, PAM, WFDC2, PLSCR1, PLPPR1, NEBL, AREG, SNRPG, LAMC2, KLF2,
ARPC1B, TGFA, KLHL9, HMGCS2, NFKBIA, ATP5MG, CSRP3, IFI27, MT1M, PNO1, CAPG, SPRR1A, PLAUR, MRPS16, CA12, YRDC, TSC22D3, TAGLN2, PERP, HERPUD1, CYP27B1, SYT17, PCOLCE2, TFEB, XBP1

Decreased expression (249):
SIRT3, RPS4Y1, POLG2, WT1, TMEM158, DLK1, KDM5D, CD36, MMP1, DNAJA3, AKR7A3, USP7, DDAH1, VNN1, HOXC6, AKT1, CPB1, NTS, SLC7A8, SLC6A8, PLCB3, TIMM9, ENPP1, PRKCA, JCHAIN,
MYBL1, IGF1, SLC27A3, REG1A, OGN, COL1A2, UBR7, AKR7A2, NADK, PRKACB, P4HB, MCOLN1, PDZRN3, SLC5A1, PACSIN2, CXCL14, ACADVL, TPP1, MAMLD1, CHAC1, ZBED5, DVL1, PTK7, CXCL12, GATA6,
HMGB3, MLEC, SRD5A1, NMU, GLG1, LRRC17, DCLK1, KIF1B, CD320, TPSAB1, TXNIP, ARNT2, PDGFRL, NID1, APOB, GANAB, PLA2G7, PCSK1, ORC1, COL3A1, SPON2, PTN, APLP2, LUM, NBL1,
REG3A, ARL4A, OSBPL8, C1orf115, MTMR11, RRBP1, SIDT2, CD44, MAP3K5, PRUNE2, RNASET2, SI, LDOC1, CDC25B, LGR4, NEO1, AMDHD2, ALDH1A2, AKR1B1, CLGN, LRFN4, RPS6KC1, PENK, COL14A1, MRPL12,
OPN3, DAPK1, SCG5, CPA3, SPOCK1, PPP1R3C, MMP2, INPP5A, SPRED2, KAZN, GLS, SLF2, PDZK1IP1, FBXO21, SLC37A4, GUSB, UGDH, RAB8A, TLE4, ANKS1B, KLHL21, CUL4B, ABCA5, MMP13, ACE2,
FBLN5, CDC42EP3, MFAP2, OGT, VKORC1, BTBD2, SPON1, SLC35E2B, RERE, PAPOLA, NOTCH2, CAMKK2, DNM1L, SHMT2, PDE10A, NVL, FGFR1, FGL1, PLXNB2, DPP4, AURKB, PBX3, CERK, LYN, PEX6,
CDCA4, PBXIP1, TRIB2, SERPINE2, FASN, PSMC3, BCAP31, PHTF2, ID1, LUC7L3, NECTIN3, LGALS3BP, ACSL5, ATP2A3, TTC3, PCCA, DGS2, COL2A1, CD8A, PDGFRA, PNPLA6, RAPSN, AKAP12, PRKCI, COMP,
MPP1, TADA2A, OSR2, RFC5, MMP7, SCN3A, DHCR7, NDC80, PTH2R, TM7SF2, DCN, MICAL2, SRC, PLEKHA5, ARFGAP2, STIP1, DCXR, RPL10, GLOD4, HELLS, KLHDC3, OTUD3, APOC3, FANCL, ATMIN,
TUG1, ALDOB, HMG20B, BCR, DYNC1H1, ZDHHC6, CDC45, ENPEP, FOXN3, EML3, TEAD4, GPI, SLC25A1, PDXDC1, H1-0, CDH11, SACS, CASP1, TMEM259, PMM2, REG1B, RXRA, USP18, IGFBP5, CXCL13,
UBE2L3, SEPTIN10, PI4KA, GCH1, BSCL2, KHK, APPBP2, GJA1, EIF1AY, PLPP3, UGT2A3, KDM1A, EEF1A2, GPRC5B, CHKB, MEIS1, DGKZ, SKP2, HSPA13, ALG6, LMNB2, SERPINF1, ANXA5, SUPT16H
